Tretinoin-7 mg/kg in Corn Oil-Rat-Kidney-5d
Rattus norvegicus, Enrichr library DrugMatrix

Set type: genes differentially expressed in rat or human cells and tissues after a compound
Resource: https://ntp.niehs.nih.gov/drugmatrix/

Up-regulated or higher (296):
Aadat Aamdc Abhd14a Abhd14b Acat1 Acp5 Acsf3 Acy1 Ada Adamts1 Auh Agtrap Akr1a1 Alad Amhr2 Ankrd13c Arf4 Arhgap27 Arhgef18 Arl2bp Arl6ip5 Arl8a Arl8b Armc5 Asb8
Atf3 Atp2b1 Atpaf2 Atrnl1 Bckdhb Bkgd Bnip3l Bsg Btg2 C1qbp Ca3 Calm2 Calml4 Camk2n1 Casp6 Cavin2 Ccdc17 Ccl6 Cd74 Cdh1 Cdipt Cfl1 Chmp5 Cib1 Cic
Cipc Cisd1 Cltc Cltrn Cndp1 Cnn3 Commd8 Comt Cops6 Cox19 Cr1l Creg1 Ctsc Ctsh Cubn Cux1-ps1 Cwc25 Cxxc5 Cyb561 Cyp26b1 Cyth3 Ddc Defb1 Dlgap5 Dnaja2
Dnpep Dohh Dpp7 Dram2 Dusp5 Dync1i2 Dynll2 Dyrk2 Echdc2 Egr1 Emc3 Eml2 Enpep Epcam Erg Ermp1 Ethe1 Etv5 Extl2 Ezr F3 Farsb Folr1 Fos G0s2
G3bp2 Gabrp Gadd45a Gal Gdf15 Ggh Gja1 Glyatl2 Golm2 Gpm6a Gpn2 Gspt1 Gsr Gstp1 Gucy1b2 Haao Haus4 HIAT1 Hibadh Hmgn1 Hnrnpk Hnrnpm Hrg Hsd11b2 Hspa8
Hspe1 Id1 Ier2 Ifrd1 Immt Inmt Ipmk Irf2bpl Irf7 Irf9 Junb Kank1 Kdelr1 Kiaa1191 Kiaa1755 Klc4 Klhdc3 Kmo L3hypdh Lactb2 Lamp1 Larp4b Lgals3bp Lgalsl Lmbrd1
Lmcd1 LOC100910973 LOC690109 Lrp2 Ltap1 Lyve1 Macroh2a1 Manba Mettl3 Minpp1 Mmp2 Mpnd Mrfap1 Mrpl52 Mrps7 Nat8f3 Ndel1 Ndrg4 Ndufa10l1 Nfe2l2 Nfib Nherf1 Nid2 Ninj1 Nnat
Nr1h4 Nsmaf Nudt18 Nudt4 Oas1k Ovca2 Pabir1 Pacc1 Pah Palm2akap2 Parp16 Parp9 Pcbp1 Pck1 Pdia3 Per1 Perp Pgap6 Pgcka1 Pkig Plcb1 Plpbp Pold4 Pon2 Ppfia4
Ppfibp1 Ppp2cb Prr14 Psat1 Psma2 Psme2 Ptcd3 Pttg1ip Pyroxd2 Rab11a Rab11fip5 Rab17 Rab29 Rad23b Rbbp7 Rbp1 Rdh16 Reep6 Retsat Rexo4 Rhoc Ripk4 Rmi1 Rnf5 Rnpep
Rpl6 Rps11 Rps5 Rpsa Rreb1 Rrp7a Rufy1 S100a16 Samd9 Sdcbp Selenop Serbp1 Serpina10 Sfrp2 Skap2 Slc22a1 Slc25a25 Slc25a30 Slc34a2 Slc35b3 Slc6a8 Slc7a12 Smtn Sncg Snrnp27
Snrpb Snw1 Snx2 Snx3 Snx5 Sorbs1 Sostdc1 Srrm2 Srsf5 St3gal5 Steap3 Stradb Stx7 Sugp2 Swi5 Tagln2 Tgoln2 Timm8a1 Tmed9 Tmem176a Tmem248 Tmem250 Tmem252 Tmlhe Tmod4
Tmpo Tns1 Tpcn1 Tpt1 Tsc22d1 Tsen34 Uba2 Ubl3 Urod Use1 Usp18 Vamp5 Vdac3 Vegfa Wbp2 Wdr12 Wsb2 Zfand6 Zfp36 Zfp36l1 Zfp36l2

Down-regulated or lower (304):
Abcb10, Abhd17c, Acaa1b, Acadm, Acadvl, Acox1, Acsl4, Acsm2, Adamtsl4, Adh1c, Adora3, Adtrp, Ahcy, Akr7a3, Amacr, Amfr, Anp32e, Anpep, Apcs, Apoe, Araf, Atp1b1, Atp5f1a, Atp5f1c, Atp5f1d,
Atp5mc1, Atp5mf, Atp5pb, Atp6v0e2, Atp6v1a, Atp6v1c1, Atp6v1h, Bach1, Banf1, Bgn, Bri3, Btf3, C18h18orf32, Calb1, Ccng1, Cd63, Cdc42, Ces1c, Cggbp1, Chchd3, Chpt1, Ciapin1, Clcn1, Cmbl, Cmpk1,
Cnpy3, Col4a1, Cops9, Coq8b, Cox10, Cox7b, Cp, Crtap, Cryab, Cryz, Csde1, Cstb, Cx3cl1, Cxcl12, Cyb5a, Cycs, Cyp2e1, Cyp4a8, Dars1, Dcxr, Decr1, Dhrs1, Dio1, Dusp3, Eci3,
Eef1b2, Egf, Eif2s2, Elovl1, Ephx1, Etfb, Fads1, Fahd1, Fahd2a, Fat1, Fbln5, Fbp1, Fh, Fhl1, Fibp, Fmc1, Fmo1, Ftcd, Fth1, Fxyd2, G6pc1, Galnt11, Gamt, Gatm, Gclc,
Gclm, Gldc, Glod5, Gng13, Golga7, Gpx3, Grhpr, Grpel1, Gsta2, H1f0, Hacl1, Hadhb, Hao2, Hexa, Hmga2, Hnmt, Hoga1, Hspa5, Idh3g, Igfbp3, Igfbp5, Ing4, Itm2c, Kcna2, Kgd4,
Khk, Klhl8, Pnp, Krt7, Ldha, Ldhb, Ldhd, LOC685548, Lrig3, Lrpap1, Ltbp4, Lypla1, Lyz2, Macrod1, Maf1, Map4k3, Mbd3, Mcee, Mgat4b, Mgp, Mgst1, Micos10, Mpc1, Mpdu1, Mpp1,
Mrps14, Mrps16, Mrps23, Mrps25, Mrps35, Mtarc2, Mtch2, Nap1l4, Ndfip1, Ndrg1, Ndufa3, Ndufa5, Ndufaf8, Ndufb11, Ndufb5, Ndufb7, Ndufb8, Ndufs2, Ndufs7, Nipsnap1, Nlgn2, Npc2, Nrep, Osgin1, P4hb,
Pdcd6ip, Pebp1, Pecr, Pex5, Pgk1, Pi4ka, Pitpnb, Plpp3, Popdc2, Ppp1ca, Ppp1cc, Prdx1, Prdx2, Prelid1, Prkra, Prodh2, Prph, Prxl2b, Psma1, Psma6, Psmb3, Psmb7, Psmd13, Psmd2, Psmd3,
Rac1, Rarres2, Rbis, Reck, Ren, Rfx7, RGD1561181, RGD1565157, RGD1565889, Rida, Rnh1, Rpl10, Rpl10a, Rpl12, Rpl23, Rpl29, Rpl32, Rps10, Rps15, Rps17, Rps19, Rps3a, Rps8, Rraga, RT1-Da,
Rtl8a, S100a1, S100a4, Samm50, Sc5d, Scnm1, Scoc, Sdc2, Sdhb, Sdhd, Sec22b, Selenbp1, Sephs2, Septin4, Serping1, Sert1, Sesn1, Shb, Slc22a18, Slc22a2, Slc25a3, Slc25a45, Slc27a2, Slc37a4, Slc38a2,
Slc3a1, Slc5a1, Slc6a18, Slc7a7, Slpi, Smad5, Smagp, Smpd1, Sod1, Sparc, Spp2, Stard10, Stmp1, Suclg1, Sult1c2a, Tagln, Tbca, Tcp1, Tff3, Thap12, Timm13, Tm9sf2, Tmbim6, Tmed10, Tmed2,
Tmed4, Tmem127, Tmem141, Tmem14c, Tmem178a, Tmem205, Tmem256, Tmem50b, Tmt1a, Tnc, Tnfrsf11b, Tpgs2, Tprg1l, Trap1, Tspan8, Tst, Tubb4b, Txn1, Ugp2, Upb1, Uqcrc2, Uqcrh, Vdac2, Vmp1, Washc3,
Washc5, Wdfy1, Ywhag, Zeb1
